Organism: Homo sapiens
Source: Harmonizome dataset Tahoe Therapeutics Tahoe 100M Perturbation Atlas
Set type: drug perturbation
Association: gene-drug perturbation associations by differential expression of gene following drug perturbation
Measurement: gene expression by RNA-seq

Increased expression (100):
MT2A IGFBP3 FTH1 PDE4D FNDC3B SAMD4A PITPNC1 BASP1 AKAP12 EIF1 ARHGAP26 HSP90AB1 ZSWIM6 SOD2 ARIH1 FAM107B SMOC1 GBE1 PLOD2 ERO1A PHLDB2 GLS2 HIVEP2 MSN HLA-B
KTN1 LDHA MYH9 RUNX1 ATXN1 PYGL EEF1A1 MYOF RPS6 B2M LOC102724023 NDRG1 MYO1E PTPRJ ELL2 ABTB2 EXT1 GOLGA4 DOCK4 HLA-A LGALS1 PMEPA1 LAMC2 ANGPTL4 GOLGB1
TPI1 EPAS1 COXFA4L3 MACF1 EGFR GALNT2 HERC4 CCL5 NEDD4L RPLP0 PDE10A MED13 MORF4L2 NFE2L2 PPFIBP1 LPP LOC112694756 BNIP3L ALCAM TBC1D8 NFAT5 WAC AGAP1 RABGEF1 EFNA1
GRB10 FMNL2 STC2 COPA NR4A3 IMMP2L SLC39A14 IL6 BZW2 IRAK2 SERPINE2 TIPARP CYTH1 RAB7A EIF4G2 PPP1R15A PRRC2C MAP4K4 PIK3R3 PSEN1 RPS12 INTS6 NF1 MGAT5 DOCK5

Decreased expression (100):
TXNRD1 GRAMD1B TM4SF1 TMSB10 SLC38A2 HSP90AA1 FGB TFPI2 RTN4 RPS27A IGF2 BICC1 HDAC9 FTL RPL23 WDR43 TOP2A ERBIN LANCL1 NRG1 HNRNPA2B1 RAD21 GAPDH ANKRD28 PRKDC
PKM UBC ECT2 YBX3 NQO1 RHEB USP3 PABPC1 MKI67 PTMA KCNQ5 XRCC5 EEF2 THBS1 ANLN MKLN1 NPM1 ADGRG6 PAWR SEMA3A CYRIB ITGB1 RERE RFWD3 YBX1
KHDC4 KLF6 PLEKHB2 CALM2 ARHGEF12 ATP5F1B CHN1 FGG PSMD14 TNPO1 ROBO2 BABAM2 ACACA CENPF MORF4L1 NCAPD2 EFNA5 MBNL1 LAMB1 EIF3H CCT5 RPS4Y1 SRGN RPS21 CAP1
RASAL2 NUCKS1 TPX2 TMEM123 AHR HIF1A RPS29 TAF1D RHOA ZNF292 NEGR1 WTAP SLC2A3 AHNAK AK1 ZNF804A TPD52 CSGALNACT1 HSPA5 NUSAP1 MYL12B ZFAND6 AP2B1 VMP1 EIF5B

Gene set: Pralsetinib_NCI-H2030
Pralsetinib perturbation in NCI-H2030 cell line (Tahoe Therapeutics)
